Set: CPC008 MCF7 24H-ncgc00242335-01-10.0
Species: Homo sapiens
Database: Enrichr library LINCS L1000 Chem Pert
Set type: genes differentially expressed after treatment with a drug or compound
Resource: https://clue.io/

Up-regulated or higher (103):
- DRD1 (dopamine receptor D1)
- CYP2C9 (cytochrome P450 family 2 subfamily C member 9)
- HSPH1 (heat shock protein family H (Hsp110) member 1)
- BLOC1S1 (biogenesis of lysosomal organelles complex 1 subunit 1)
- HESX1 (HESX homeobox 1)
- METTL4 (methyltransferase 4, N6-adenosine)
- LMO4 (LIM domain only 4)
- XK (X-linked Kx blood group antigen, Kell and VPS13A binding protein)
- NTS (neurotensin)
- NUFIP1 (nuclear FMR1 interacting protein 1)
- CCNF (cyclin F)
- ZNF93 (zinc finger protein 93)
- PNP (purine nucleoside phosphorylase)
- ERGIC3 (ERGIC and golgi 3)
- ARPC2 (actin related protein 2/3 complex subunit 2)
- PRPF18 (pre-mRNA processing factor 18)
- APOB (apolipoprotein B)
- ABCA5 (ATP binding cassette subfamily A member 5)
- CLN3 (CLN3 lysosomal/endosomal transmembrane protein, battenin)
- ADRA1A (adrenoceptor alpha 1A)
- ISG20 (interferon stimulated exonuclease gene 20)
- APOE (apolipoprotein E)
- CGGBP1 (CGG triplet repeat binding protein 1)
- SYNGR3 (synaptogyrin 3)
- ATXN2L (ataxin 2 like)
- ARHGAP22 (Rho GTPase activating protein 22)
- ZNF839 (zinc finger protein 839)
- ZRSR2 (zinc finger CCCH-type, RNA binding motif and serine/arginine rich 2)
- ADCYAP1 (adenylate cyclase activating polypeptide 1)
- BAIAP2 (BAR/IMD domain containing adaptor protein 2)
- BBS4 (Bardet-Biedl syndrome 4)
- EPS15 (epidermal growth factor receptor pathway substrate 15)
- DCLK1 (doublecortin like kinase 1)
- NCKAP1 (NCK associated protein 1)
- KDM6A (lysine demethylase 6A)
- CLN8 (CLN8 transmembrane ER and ERGIC protein)
- KCNK1 (potassium two pore domain channel subfamily K member 1)
- CD47 (CD47 molecule)
- COCH (cochlin)
- JUN (Jun proto-oncogene, AP-1 transcription factor subunit)
- ARHGAP25 (Rho GTPase activating protein 25)
- PPP1R3A (protein phosphatase 1 regulatory subunit 3A)
- RPAP1 (RNA polymerase II associated protein 1)
- BNC2 (basonuclin zinc finger protein 2)
- C2CD2L (C2CD2 like)
- MISP (mitotic spindle positioning)
- ZNHIT1 (zinc finger HIT-type containing 1)
- GPRASP3 (G protein-coupled receptor associated sorting protein family member 3)
- ZZZ3 (zinc finger ZZ-type containing 3)
- UBQLN2 (ubiquilin 2)
- MBNL2 (muscleblind like splicing regulator 2)
- TP53 (tumor protein p53)
- EI24 (EI24 autophagy associated transmembrane protein)
- AGER (advanced glycosylation end-product specific receptor)
- TAF1A (TATA-box binding protein associated factor, RNA polymerase I subunit A)
- ACO2 (aconitase 2)
- HBS1L (HBS1 like translational GTPase)
- AASS (aminoadipate-semialdehyde synthase)
- NR0B2 (nuclear receptor subfamily 0 group B member 2)
- OGFOD1 (2-oxoglutarate and iron dependent oxygenase domain containing 1)
- ADH5 (alcohol dehydrogenase 5 (class III), chi polypeptide)
- PTK2B (protein tyrosine kinase 2 beta)
- MELK (maternal embryonic leucine zipper kinase)
- ERAP1 (endoplasmic reticulum aminopeptidase 1)
- CACNA1D (calcium voltage-gated channel subunit alpha1 D)
- IL16 (interleukin 16)
- FDFT1 (farnesyl-diphosphate farnesyltransferase 1)
- ZZEF1 (zinc finger ZZ-type and EF-hand domain containing 1)
- ZYX (zyxin)
- ACSBG1 (acyl-CoA synthetase bubblegum family member 1)
- NOC2L (NOC2 like nucleolar associated transcriptional repressor)
- ZNF84 (zinc finger protein 84)
- ZNRF4 (zinc and ring finger 4)
- ANKRD12 (ankyrin repeat domain 12)
- GUCY1B1 (guanylate cyclase 1 soluble subunit beta 1)
- KDELR3 (KDEL endoplasmic reticulum protein retention receptor 3)
- NR0B1 (nuclear receptor subfamily 0 group B member 1)
- PTGES (prostaglandin E synthase)
- KCND3 (potassium voltage-gated channel subfamily D member 3)
- PROS1 (protein S)
- HNRNPA3 (heterogeneous nuclear ribonucleoprotein A3)
- EP300 (EP300 lysine acetyltransferase)
- POLR1HASP (POLR1H antisense, pseudogene)
- ARHGAP19 (Rho GTPase activating protein 19)
- NRG1 (neuregulin 1)
- TCF3 (transcription factor 3)
- AICDA (activation induced cytidine deaminase)
- RAC2 (Rac family small GTPase 2)
- ALDOB (aldolase, fructose-bisphosphate B)
- CASKIN2 (CASK interacting protein 2)
- NTRK2 (neurotrophic receptor tyrosine kinase 2)
- ANGEL2 (angel homolog 2)
- CFH (complement factor H)
- NUP98 (nucleoporin 98 and 96 precursor)
- APBB2 (amyloid beta precursor protein binding family B member 2)
- FOXF1 (forkhead box F1)
- CYP2A7P1 (cytochrome P450 family 2 subfamily A member 7 pseudogene 1)
- ZSCAN12 (zinc finger and SCAN domain containing 12)
- ZP2 (zona pellucida glycoprotein 2)
- PMM2 (phosphomannomutase 2)
- ABCA1 (ATP binding cassette subfamily A member 1)
- CD81 (CD81 molecule)
- LOC100170939

Down-regulated or lower (82):
ARMH3, SGF29, AASDHPPT, CTRL, DUSP3, ITM2B, BCL6, BABAM2, PLXNA1, GFI1B, TIMELESS, DYNC1LI2, ASMT, CLEC16A, CMPK1, INTS15, ATP2A3, FRZB, AFF1, AAMP, CD68, GPAA1, CYP20A1, CASP10, SMYD3,
KIFBP, AUP1, HUS1, COA1, AMD1, CALCRL, MYL9, LSR, DNAJA2, EED, LRRC41, GABRG2, ATP8B4, LAGE3, ANKRD2, ARL1, WIPF2, CMA1, CCT8L2, TSR3, CAPNS1, KIF14, ASS1, PIP4K2B, RETREG2,
GPR88, AKR1C1, DDX18, OR10J1, RFC2, ARSD, CBX8, MLLT11, ALAD, WDR83OS, ATP6V1D, NET1, ADAM5, ACTL7A, ELAVL1, SATB1, ALDH6A1, CLEC5A, ARID3B, CCNC, NALF2, BCLAF1, FUS, CCL18, GUCY1A2,
MAP2K2, EIF4EBP1, BLK, CES3, FOLH1, LSM14A, MTCL1
